# AC-55-CK61_0.1uM

Organism: Homo sapiens
Source: Harmonizome dataset NIBR DRUG-seq U2OS MoA Box Gene Expression Profiles
Set type: drug perturbation
Association: gene-drug perturbation associations by differential expression of gene following drug perturbation
Measurement: gene expression by RNA-seq

Dose=0.1uM, (2E,6E)-2,6-bis(4-hydroxy-3-methoxybenzylidene)cyclohexanone, Antiinflammatory Drugs;ABCG2) Inhibitors;Breast Cancer-Resistant Protein (BCRP;TNF Expression Inhibitors targeting ABCG2 (Novartis, 1550234)

Increased expression (6):
APRT, QTRT1, NBEAL1, CSNK2B, CSNK1E, CST3

Link: https://pubchem.ncbi.nlm.nih.gov/compound/1550234
